Organism: Homo sapiens
Source: Harmonizome dataset Tahoe Therapeutics Tahoe 100M Perturbation Atlas
Set type: drug perturbation
Association: gene-drug perturbation associations by differential expression of gene following drug perturbation
Measurement: gene expression by RNA-seq

Increased expression (100):
- PDE4B (phosphodiesterase 4B)
- SAMD4A (sterile alpha motif domain containing 4A)
- AHNAK (AHNAK nucleoprotein)
- MTHFD1L (methylenetetrahydrofolate dehydrogenase (NADP+ dependent) 1 like)
- EEF1A1 (eukaryotic translation elongation factor 1 alpha 1)
- RBMS3 (RNA binding motif single stranded interacting protein 3)
- HNRNPH1 (heterogeneous nuclear ribonucleoprotein H1)
- DIAPH3 (diaphanous related formin 3)
- HDAC9 (histone deacetylase 9)
- SPTAN1 (spectrin alpha, non-erythrocytic 1)
- SEMA3A (semaphorin 3A)
- HSPA8 (heat shock protein family A (Hsp70) member 8)
- EEF2 (eukaryotic translation elongation factor 2)
- MACROD2 (mono-ADP ribosylhydrolase 2)
- CLIP1 (CAP-Gly domain containing linker protein 1)
- PDE4D (phosphodiesterase 4D)
- RPL31 (ribosomal protein L31)
- MKI67 (marker of proliferation Ki-67)
- VIM (vimentin)
- SLC1A3 (solute carrier family 1 member 3)
- PPP1R15A (protein phosphatase 1 regulatory subunit 15A)
- NPM1 (nucleophosmin 1)
- SPTBN1 (spectrin beta, non-erythrocytic 1)
- B2M (beta-2-microglobulin)
- CREB5 (cAMP responsive element binding protein 5)
- CTIF (cap binding complex dependent translation initiation factor)
- TUFT1 (tuftelin 1)
- MLIP (muscular LMNA interacting protein)
- TPT1 (tumor protein, translationally-controlled 1)
- HNRNPU (heterogeneous nuclear ribonucleoprotein U)
- KLF6 (KLF transcription factor 6)
- H1-4 (H1.4 linker histone, cluster member)
- RPL3 (ribosomal protein L3)
- ABTB2 (ankyrin repeat and BTB domain containing 2)
- MYH9 (myosin heavy chain 9)
- JUN (Jun proto-oncogene, AP-1 transcription factor subunit)
- MYOF (myoferlin)
- RPS8 (ribosomal protein S8)
- MYL6 (myosin light chain 6)
- SFTPA2 (surfactant protein A2)
- GNPDA1 (glucosamine-6-phosphate deaminase 1)
- PLXNA1 (plexin A1)
- TANC2 (tetratricopeptide repeat, ankyrin repeat and coiled-coil containing 2)
- RPL4 (ribosomal protein L4)
- SYNE2 (spectrin repeat containing nuclear envelope protein 2)
- ST13 (ST13 Hsp70 interacting protein)
- LMO7 (LIM domain 7)
- XIRP2 (xin actin binding repeat containing 2)
- NDRG1 (N-myc downstream regulated 1)
- FLNA (filamin A)
- NAV2 (neuron navigator 2)
- ANLN (anillin, actin binding protein)
- EFNA5 (ephrin A5)
- DUSP16 (dual specificity phosphatase 16)
- AEBP2 (AE binding protein 2)
- RPS3 (ribosomal protein S3)
- PPP6R3 (protein phosphatase 6 regulatory subunit 3)
- SMAD3 (SMAD family member 3)
- HLA-E (major histocompatibility complex, class I, E)
- FN1 (fibronectin 1)
- LARGE1 (LARGE xylosyl- and glucuronyltransferase 1)
- AOPEP (aminopeptidase O (putative))
- ALCAM (activated leukocyte cell adhesion molecule)
- FOXP2 (forkhead box P2)
- CTTN (cortactin)
- PLA2G4C (phospholipase A2 group IVC)
- CDV3 (CDV3 homolog)
- ANXA1 (annexin A1)
- RPL23 (ribosomal protein L23)
- KCNMA1 (potassium calcium-activated channel subfamily M alpha 1)
- HNRNPA3 (heterogeneous nuclear ribonucleoprotein A3)
- HSP90AB1 (heat shock protein 90 alpha family class B member 1)
- TCF7L2 (transcription factor 7 like 2)
- IGF2 (insulin like growth factor 2)
- WWOX (WW domain containing oxidoreductase)
- CEP250 (centrosomal protein 250)
- IGF2BP2 (insulin like growth factor 2 mRNA binding protein 2)
- POLH (DNA polymerase eta)
- PDE10A (phosphodiesterase 10A)
- RPS12 (ribosomal protein S12)
- CHD3 (chromodomain helicase DNA binding protein 3)
- BACH2 (BACH transcriptional regulator 2)
- SOD2 (superoxide dismutase 2)
- TPX2 (TPX2 microtubule nucleation factor)
- RASAL2 (RAS protein activator like 2)
- FAT1 (FAT atypical cadherin 1)
- BNIP3 (BCL2 interacting protein 3)
- ITSN1 (intersectin 1)
- PSD3 (pleckstrin and Sec7 domain containing 3)
- RNF213 (ring finger protein 213)
- TAF15 (TATA-box binding protein associated factor 15)
- HSP90AA1 (heat shock protein 90 alpha family class A member 1)
- CDKN2B (cyclin dependent kinase inhibitor 2B)
- DSPP (dentin sialophosphoprotein)
- NUMA1 (nuclear mitotic apparatus protein 1)
- CORO1C (coronin 1C)
- PBX3 (PBX homeobox 3)
- CLU (clusterin)
- TOP2A (DNA topoisomerase II alpha)
- PLEC (plectin)

Decreased expression (100):
NFAT5, GAPDH, VCL, PKM, ADAM10, FLNB, MINDY2, HSP90B1, EML4, PTMA, GOLGA4, SCD, ERO1A, ECT2, NBEA, ENOX1, SPATS2L, ITGB1, SHC1, RBPJ, PFN1, DLG1, RTN4, TXNRD1, POTEF,
DUSP4, PYGB, TJP1, NCEH1, S100A6, ZFAND3, CCND1, NPAS2, ZCCHC7, CYB5B, PABPC1, PHLDA1, HSPA5, LOXL3, DPYD, EVI5, P4HB, PICALM, HMGA1, SMNDC1, NF1, GARS1, CITED2, SLC38A2, TTC3,
JMJD1C, SMC3, NUP58, CACNB4, TBL1XR1, GLI3, BIRC6, DSTN, HSPD1, LOC112694756, PARD3, PIWIL1, IARS1, RBM25, LDHA, SPRED2, SPRY4, NBAS, SBF2, MON2, TMEM41B, ROCK1, FOXP1, TAF1D, COPA,
SEC31A, SERPINB1, DUSP6, PTPN14, QKI, COG5, SETD5, AKAP9, USP3, GFPT1, CNOT6L, SOX6, ARIH1, ANKRD17, RBM39, TXNIP, KMT2E, RNF145, PPP2R2A, ENO2, FNDC3B, CAMKMT, MBNL1, CCNL1, AHI1

Gene set: Trametinib_SNU-1
Trametinib perturbation in SNU-1 cell line (Tahoe Therapeutics)
